Organism: Mus musculus
Source: Enrichr library SysMyo Muscle Gene Sets
Set type: genes differentially expressed in disease samples or models against controls
Resource: http://sys-myo.rhcloud.com/

Down-regulated or lower (114):
- Mylk4 (myosin light chain kinase family, member 4)
- Rxrg (retinoid X receptor gamma)
- Polrmt (polymerase (RNA) mitochondrial (DNA directed))
- Nampt (nicotinamide phosphoribosyltransferase)
- 2310001K24Rik (RIKEN cDNA 2310001K24 gene)
- Mrpl34 (mitochondrial ribosomal protein L34)
- Slc22a5 (solute carrier family 22 (organic cation transporter), member 5)
- Slc41a3 (solute carrier family 41, member 3)
- Flad1 (flavin adenine dinucleotide synthetase 1)
- Plin3 (perilipin 3)
- Ndufs8 (NADH:ubiquinone oxidoreductase core subunit S8)
- Selenop (selenoprotein P)
- Tmod4 (tropomodulin 4)
- Gpat3 (glycerol-3-phosphate acyltransferase 3)
- Sbk1 (SH3-binding kinase 1)
- Wdr45 (WD repeat domain 45)
- Acad12 (acyl-Coenzyme A dehydrogenase family, member 12)
- Amacr (alpha-methylacyl-CoA racemase)
- Tmem38a (transmembrane protein 38A)
- Tcn2 (transcobalamin 2)
- Eci2 (enoyl-Coenzyme A delta isomerase 2)
- Slc22a3 (solute carrier family 22 (organic cation transporter), member 3)
- Plin5 (perilipin 5)
- Lpin1 (lipin 1)
- Uqcrc1 (ubiquinol-cytochrome c reductase core protein 1)
- Mtfp1 (mitochondrial fission process 1)
- Pfkm (phosphofructokinase, muscle)
- Gstm4 (glutathione S-transferase, mu 4)
- Gstt1 (glutathione S-transferase, theta 1)
- Nmb (neuromedin B)
- Gstk1 (glutathione S-transferase kappa 1)
- Dglucy (D-glutamate cyclase)
- Ccrl2 (C-C motif chemokine receptor-like 2)
- L3hypdh (L-3-hydroxyproline dehydratase (trans-))
- Sesn1 (sestrin 1)
- Ctsf (cathepsin F)
- RP23-281H4.12
- Ctf1 (cardiotrophin 1)
- Cfap119 (cilia and flagella associated protein 119)
- Zbtb24 (zinc finger and BTB domain containing 24)
- Mmp15 (matrix metallopeptidase 15)
- Echs1 (enoyl Coenzyme A hydratase, short chain, 1, mitochondrial)
- Cyp27a1 (cytochrome P450, family 27, subfamily a, polypeptide 1)
- Acaa2 (acetyl-CoA acyltransferase 2)
- Retsat (retinol saturase (all trans retinol 13,14 reductase))
- Dnajc28 (DnaJ heat shock protein family (Hsp40) member C28)
- Gnpat (glyceronephosphate O-acyltransferase)
- Dele1 (DAP3 binding cell death enhancer 1)
- Efnb3 (ephrin B3)
- Ociad2 (OCIA domain containing 2)
- Rnpep (arginyl aminopeptidase (aminopeptidase B))
- Myadml2 (myeloid-associated differentiation marker-like 2)
- Zfp764 (zinc finger protein 764)
- Fitm2 (fat storage-inducing transmembrane protein 2)
- Gramd1b (GRAM domain containing 1B)
- Ldhb (lactate dehydrogenase B)
- Pitpnc1 (phosphatidylinositol transfer protein, cytoplasmic 1)
- Art1 (ADP-ribosyltransferase 1)
- Pnpla2 (patatin-like phospholipase domain containing 2)
- Irx4 (Iroquois homeobox 4)
- Bag6 (BCL2-associated athanogene 6)
- Acat1 (acetyl-Coenzyme A acetyltransferase 1)
- Ptpn3 (protein tyrosine phosphatase, non-receptor type 3)
- Oxld1 (oxidoreductase like domain containing 1)
- Fblim1 (filamin binding LIM protein 1)
- Sirt5 (sirtuin 5)
- Pxmp2 (peroxisomal membrane protein 2)
- Cabcoco1 (ciliary associated calcium binding coiled-coil 1)
- Etfdh (electron transferring flavoprotein, dehydrogenase)
- Dhrs7c (dehydrogenase/reductase 7C)
- Lrtm1 (leucine-rich repeats and transmembrane domains 1)
- Vstm4 (V-set and transmembrane domain containing 4)
- Ndufs7 (NADH:ubiquinone oxidoreductase core subunit S7)
- Selenbp1 (selenium binding protein 1)
- Fbp2 (fructose bisphosphatase 2)
- Zswim7 (zinc finger SWIM-type containing 7)
- Poln (DNA polymerase N)
- Gpr155 (G protein-coupled receptor 155)
- Trabd2b (TraB domain containing 2B)
- Itgb1bp2 (integrin beta 1 binding protein 2)
- Lrg1 (leucine-rich alpha-2-glycoprotein 1)
- Armh4 (armadillo-like helical domain containing 4)
- Paqr9 (progestin and adipoQ receptor family member IX)
- Mrpl28 (mitochondrial ribosomal protein L28)
- Endog (endonuclease G)
- Idh3a (isocitrate dehydrogenase 3 (NAD+) alpha)
- Adss1 (adenylosuccinate synthase 1)
- Fcgrt (Fc fragment of IgG receptor and transporter)
- Asrgl1 (asparaginase like 1)
- Ces1d (carboxylesterase 1D)
- Gpd1 (glycerol-3-phosphate dehydrogenase 1 (soluble))
- Lingo3 (leucine rich repeat and Ig domain containing 3)
- Atcayos (ataxia, cerebellar, Cayman type, opposite strand)
- Pcbd2 (pterin 4 alpha carbinolamine dehydratase/dimerization cofactor of hepatocyte nuclear factor 1 alpha (TCF1) 2)
- Slc36a2 (solute carrier family 36 (proton/amino acid symporter), member 2)
- Gdpd1 (glycerophosphodiester phosphodiesterase domain containing 1)
- Cpt2 (carnitine palmitoyltransferase 2)
- Pfkfb1 (6-phosphofructo-2-kinase/fructose-2,6-biphosphatase 1)
- Fbxo6 (F-box protein 6)
- Acsl1 (acyl-CoA synthetase long-chain family member 1)
- Serhl (serine hydrolase-like)
- Paqr4 (progestin and adipoQ receptor family member IV)
- Maob (monoamine oxidase B)
- Mterf2 (mitochondrial transcription termination factor 2)
- Gaa (glucosidase, alpha, acid)
- Rilpl1 (Rab interacting lysosomal protein-like 1)
- Atp1a2 (ATPase, Na+/K+ transporting, alpha 2 polypeptide)
- Ttll1 (tubulin tyrosine ligase-like 1)
- Echdc3 (enoyl Coenzyme A hydratase domain containing 3)
- Asb10 (ankyrin repeat and SOCS box-containing 10)
- Coq9 (coenzyme Q9)
- Aldh1a1 (aldehyde dehydrogenase family 1, subfamily A1)
- Ephx2 (epoxide hydrolase 2, cytoplasmic)
- Frmd5 (FERM domain containing 5)

Set: MGS1376 Murine male age30w left ventricle induction endoplasmic reticulum stress response gene ATF6 v uninduced GSE8322
Study: GSE8322
